Gene set: CPC015 A375 6H-diloxanide furoate-10.0
Species: Homo sapiens
Database: Enrichr library LINCS L1000 Chem Pert
Set type: genes differentially expressed after treatment with a drug or compound
Resource: https://clue.io/

Up-regulated or higher (36):
- PTK2B (protein tyrosine kinase 2 beta)
- CRBN (cereblon)
- NR0B2 (nuclear receptor subfamily 0 group B member 2)
- DKFZP434A062 (uncharacterized LOC26102)
- MELK (maternal embryonic leucine zipper kinase)
- HNRNPH2 (heterogeneous nuclear ribonucleoprotein H2)
- CIZ1 (CDKN1A interacting zinc finger protein 1)
- NPRL3 (NPR3 like, GATOR1 complex subunit)
- BEX4 (brain expressed X-linked 4)
- ASRGL1 (asparaginase and isoaspartyl peptidase 1)
- DICER1 (dicer 1, ribonuclease III)
- HSPH1 (heat shock protein family H (Hsp110) member 1)
- FAM184A (family with sequence similarity 184 member A)
- ANG (angiogenin)
- CLTA (clathrin light chain A)
- NTRK2 (neurotrophic receptor tyrosine kinase 2)
- AMZ2 (archaelysin family metallopeptidase 2)
- ITIH4 (inter-alpha-trypsin inhibitor heavy chain 4)
- NRG1 (neuregulin 1)
- PSMF1 (proteasome inhibitor subunit 1)
- RMC1 (regulator of MON1-CCZ1)
- BTF3P11 (basic transcription factor 3 pseudogene 11)
- SOS2 (SOS Ras/Rho guanine nucleotide exchange factor 2)
- MAMLD1 (mastermind like domain containing 1)
- DYRK1B (dual specificity tyrosine phosphorylation regulated kinase 1B)
- GZMB (granzyme B)
- EIF1B (eukaryotic translation initiation factor 1B)
- ACO2 (aconitase 2)
- APOE (apolipoprotein E)
- NR0B1 (nuclear receptor subfamily 0 group B member 1)
- CLCN7 (Cl-/H+ antiporter 7)
- ACAA2 (acetyl-CoA acyltransferase 2)
- DR1 (down-regulator of transcription 1)
- IGFBP1 (insulin like growth factor binding protein 1)
- FBXO9 (F-box protein 9)
- DDR2 (discoidin domain receptor tyrosine kinase 2)

Down-regulated or lower (55):
FUBP1 CALY USP22 GNAI2 CAMLG CDC27 NOP14-AS1 CD81 BTD EHD1 ENPP1 BIN1 PPP2R5D JADE2 ABCA6 ART3 CYP1A1 PYGL HOXB8 HLA-DMA COG7 CDKN2D AURKA APMAP AKT1
TBC1D9 DHRS2 DNAH17 TERF2IP L1CAM ANKRD12 CDK10 CD86 FGA CCDC92 CD8B CDC14B GPRASP3 FNDC3A B4GALT7 FMO2 ABCA5 STAMBP ATP2A3 GATA3 HLA-DRA OGFOD3 ECEL1 ATXN7L1 CRB1
CHML CIB2 DOCK6 LRP10 CCNC
